Set: Monocyte Clinical Course Parkinson GSE88888 1
Species: Homo sapiens
Database: Enrichr library RNAseq Automatic GEO Signatures Human
Study: GSE88888
Set type: genes differentially expressed between conditions of a GEO RNA-seq study

Up-regulated or higher (250):
MYZAP, RPIA, SERAC1, SGMS2, TRPS1, DHDDS, TMF1, RAB3GAP2, ZNF137P, GIT2, SMG1P6, STRN, CPPED1, PPP3R1, NUTM2A, CAST, ZNF132, MTR, RP11-572P18.1, CELF1, OGFOD1, DICER1, MCTP1, LRRC37A6P, EIF4E3,
RP11-438J1.1, BTRC, RXFP2, AHR, NSD3, BRWD1, SUMO1P3, PIGCP1, RP4-756H11.5, GGN, RAD9B, RP5-1022E24.6, DCLRE1C, MARCHF5, YWHAG, FBXL4, CPM, GPR27, ZNF555, CCDC88A, TAOK1, EMSY, SLF2, CCDC146, HSD17B1,
BDP1, ZSCAN26, HEATR5B, ALMS1, SMARCAL1, FZD2, PAK2, EYA3, LRRC37A3, DISC1, RP11-1070B7.3, LTN1, KYNU, HELZ, RNF216P1, UBR3, ECPAS, PPP2R5E, FCHSD2, COPG2, OSBPL8, UGGT1, XRN1, ARFGEF1, TNPO2,
ZNF234, PTAR1, ZBED6, CCDC13, BRWD3, HDAC2, GRIN3A, APC, RFX3, FAM149A, MLIP, CCR5, ZNF175, SMIM7, CRYBG3, GANC, MARCO, MKLN1, GOLGB1, CHTF8, PBRM1, RPS3AP6, SUZ12, ERI1, FAM47E-STBD1,
CTB-50E14.5, FUBP1, GS1-114I9.3, SPIDR, EEA1, SKP1, PHF11, ZNF780A, NT5C3B, HNRNPUL2, CSNK1G1, IGIP, PPP1R12A, LLFOS-48D6.2, LCLAT1, FSD1L, PAPOLG, ST8SIA1, CTTNBP2NL, ZNF254, NCAPG, LRRC58, RABGAP1, GTPBP8, ZNF487,
CEP350, VPS54, DTX3L, LRPPRC, RP11-206L10.8, PRKD3, HPRT1, DNAAF8, TSC22D3, ZNF616, SETD7, GXYLT1, TXLNG, CEP295, GPATCH11, PIK3C3, SYT1, NFE2L1, SEC31A, LRRC37A2, RP11-717K11.2, IPO7, MGST1, ME1, SRPK2,
CCNI, FSAF1, HSPE1P18, DHX57, ZNF35, AC096949.1, NHSL2, B4GALNT2, MTF1, RP11-36C20.1, TTC34, RP11-177C12.1, STX7, SIAE, ZNF280D, PHC3, EXD2, WNK1, SPG11, RAD23B, PTGFR, ZNF284, RSPRY1, DECR1, SETD5,
NFIA, SLC16A7, MSL2, ZFP36L2, FAM133DP, H4C13, IL16, AC024560.3, RPL21P75, SCAF11, ZMYM4, TCP11L2, IPO8, RBM4, GNB1, RANBP10, PLEKHA8, ZKSCAN1, PRR14L, ZNF763, RCOR1, CCDC66, PDLIM4, GUSBP4, ZNF652,
CLCN5, DCP2, ARNT, RAB3GAP1, LSM14A, RRAGC, PAFAH1B1, ZNF624, MCFD2, ELK4, CCSER2, ANKRD50, BORA, RESF1, CD4, ATF7IP, ZNF561, ULK4P2, CORO1C, WBP11, NHLRC2, FCF1, UBFD1, SHPRH, TMED9,
CEP89, TOGARAM1, RP11-231C18.3, DNAJC7, APOBEC3C, PUM2, BIVM-ERCC5, RAB14, ZSCAN29, ATG7, RP11-849F2.7, ANXA9, TOR1AIP2, EEF1AKMT3, GPSM2, POLD3, RC3H1, CHD8, SERINC5, ZSWIM6, CNTRL, RBMS1, RP11-423H2.1, CEP250, SLC2A3P4

Down-regulated or lower (250):
ABC7-481722F1.1, ABHD12, ABHD17A, ACADVL, ACAP3, ADCK5, AFG2B, AHSA2P, AKAP8L, ALKBH6, APBB3, ARFGAP1, ARGLU1, ARHGAP4, ARHGEF1, ARMC5, ARRDC2, ASB2, ASRGL1, ATF4, ATG4D, ATP6V0B, AXIN1, AZU1, B4GALT3,
BCL2A1, BCL3, BTBD7P1, C10orf55, C1QA, CARD9, CARS2, CBX4, CCDC71L, CCDC88B, CCL4, CCL4L2, CCND2, CCNE1, CDC25B, CDC37, CDH23, CDK1, CDK11B, CDK5RAP3, CFAP251, CHKB, CHKB-CPT1B, CHRNE, CHTF18,
CLASRP, COL23A1, COL6A3, COL9A2, CSNK1G2, CST7, CTC-429P9.4, CTC1, CXCL3, CXorf65, D2HGDH, DCAF13, DGAT1, DGKQ, DHCR7, DHX34, DHX38, DNAJB2, DPPA4, DUS3L, DUSP5, DVL1, EHBP1L1, EIF4A1P4, EML2,
ERN1, FAM174C, FAM20C, FASTK, FEM1A, FEZF2, FFAR3, GADD45B, GALR2, GDI1, GJC2, GLTPD2, GON4L, GRK2, GSDMD, GUK1, HAGH, HDAC10, HDAC6, HES6, HES7, HIC1, HK3, HPCAL1, HSF4,
HSPA4, ID1, IDUA, IER5, IL15RA, IL18BP, IZUMO4, JAG2, KAZALD1, KCTD5, KIFC2, KLF16, LPAR2, LRAT, LRCH4, LRG1, LTC4S, LYPD3, MAEA, MAFG, MAN2C1, MAPK8IP3, MFSD12, MIB2, MICALL2,
MIGA2, MIIP, MPPE1, MRPL41, MT-CO1, MTCH1, NADSYN1, NCAPH2, NDUFS7, NDUFV3, NHERF1, NHLRC4, NINJ1, NLRP1, NOXA1, NPEPL1, NPIPA1, NRARP, NTMT1, NXT1, OXA1L, OXCT2, P2RX1, P4HTM, PAN2,
PARP6, PARVG, PCED1A, PDE6G, PDGFRB, PGGHG, PHF1, PIM3, PLCB2, PLCXD1, PLD2, PNKP, PPARG, PPP1R12C, PPP1R35, PRDX2, PRKCZ, PRR13P5, PRR29, PSG2, RAB24, RAB43, RASGRP2, REX1BD, RHBDF2,
RHOT2, RHOU, RMC1, RNF168, RNF207, RNF215, RP11-106M3.2, RP11-196G11.1, RP11-763B22.3, RP4-569D19.5, RPL3P4, S1PR2, SALL4, SCO2, SEC31B, SELENOO, SEMA6B, SGSM3, SHROOM1, SIRT7, SLC25A37, SLC39A13, SLC4A1, SLC5A6, SLC75A1,
SMAD6, SMG5, SNAI1, SNRNP70, SPATA4, SPG7, SPPL2B, SPSB3, SRA1, SRRT, SRSF2, SRSF5, SRSF6, SSBP4, SSR4P1, STAB1, STX4, SUPT5H, TCIRG1, TKFC, TMC6, TMC8, TMEM259, TNFAIP2, TNFRSF14,
TRABD, TRAP1, TRAPPC14, TRMT1, TSPAN4, TTLL3, TUBGCP6, TYK2, U2AF1L4, UBE2S, UBXN11, UPK3BL1, VPS9D1, VSIG10L, WDR45B, WHR1, YJU2B, ZBED8L, ZC3H12A, ZC3H8, ZFTA, ZNF276, ZNF316, ZNF710, ZNG1C
